Organism: Mus musculus
Source: Enrichr library TF Perturbations Followed by Expression
Set type: genes differentially expressed after knockdown, knockout, mutation or overexpression of the named gene
Resource: http://www.ncbi.nlm.nih.gov/geo/

Up-regulated or higher (242):
Aoc1, Rpl28, Bnip3, Rpl35, Gpt, Stard10, Lasp1, H1f0, Krt20, Rpl23a, Sult2b1, Slc26a6, Slc35g1, Rpl14, Mptx1, Slc25a24, Tgfbi, Pla2g12b, Plac8, Apoa2, Fabp6, Rplp2, Pepd, Slc4a7, Lypd8,
Hsd17b4, Gpx4, Ms4a10, Efhd2, Tmem98, URAHP, Snhg8, Guca2b, Hsd17b11, Ahcy, Abcg5, Vim, Pigq, Reg4, Aldh1a1, Cd24a, Pigr, Tagln, Pnp, Xist, S100a10, Pkm, Gpx1, Chdh, Btg1,
Muc3a, Pgrmc1, Tuba1a, Gstm1, Vnn1, Gstp1, Il5, Lgals2, Cyb5a, Leap2, Crip1, Edf1, Tsc22d1, Lgals3, Tdp2, Anp32b, Pgam1, Tmem230, Prdx1, Dstn, Fos, Rpl39, Ifitm3, Ggt1, Enpep,
Phgr1, Dmbt1, Bex1, Gstm2, Myh14, Gstm3, Tmigd1, MARC2, Ubc, S100g, Ptgr1, Anpep, Spcs2, Mapk13, Adh4, Fat1, Ubald2, Dnase1, Dpep1, Nlrp6, Sfxn1, Cyb5r3, Alb, ADSS, Mgst1,
Rbp2, Stk17b, Zg16, Mep1b, Slc13a2, Ckb, S100a6, Rpl3, Vil1, Rpl36, Arl5a, Polr2k, Col6a1, Apoc2, Spink4, Gsto1, Lgals9, Aldoa, Gsdmd, Retsat, Actg1, Fam3b, Alpi, Tuba1b, Tmem86a,
Col3a1, Ppa1, S100a11, Cs, P4hb, Scp2, Pebp1, Slc27a2, Cldn3, Bcl2l15, Txnrd1, Nudt4, Klf4, Slc25a5, Mdh2, Sgk1, Cfl1, Cda, Egln3, Krt19, Prr13, Cth, Gsta2, Gapdh, Fgg,
Ubqln2, Scin, Rpsa, Cyb5b, Gsr, Tspan8, Cox7a1, Aldh9a1, Tm4sf5, Fnbp1l, Rps23, Tff3, Actg2, Aqp1, Spint2, Bpnt1, Rps24, Ugdh, B4galnt2, Lgals1, B2m, Septin5, Tmem45b, Rfk, Lum,
Emp1, Anxa2, Rhob, Krt8, Ociad2, MT2A, Ace, Hsp90ab1, Gna11, Apoa1, Rplp0, Por, Rpl7, Rps17, Rpl4, Gsta1, Mgam, Rps10, Pcna, Tpi1, Ppp1cc, Pdzk1, Atp8b1, Myo1a, Acy1,
Idh1, Rpl10, Dbi, Coro2a, Plgrkt, Cgref1, Rpl13, Aldh3a2, Tkt, ADH1A, Dgat1, Sult1b1, Dhrs1, Gpx2, Arg2, Il18, Cnn3, Rpl22, Srebf1, Ldha, Ak3, Hint1, Ephx2, Col4a1, Mgst2,
Tpm4, Rpl11, Acox1, Cyp2s1, Oxct1, Abcd3, Myl9, Jpt1, Mgst3, Ybx3, Slc5a1, Prpsap1, Ano6, Papss2, H3f3b, Nars1, Eef2

Down-regulated or lower (275):
Igf2 St3gal1 Trappc2l Meltf Tmem51 Gnpda1 Bdh1 Reep6 Slc25a3 Rab1a Hexb Csf1r Pdzk1ip1 Atp6v1f Nipa2 Slc37a2 Tpp1 Asah1 Ctnnb1 Ndufa13 Tmsb4x Ciao2a Uqcrh Nme2 Glb1
Atp6v0e Bhlhe40 Fbp1 Mcfd2 Gpx3 Slc30a2 Fcgrt Rhpn2 Cox6a1 Rab5c Uqcrc2 Elovl1 Atp5f1c Hadh Atp6ap2 Ndrg1 Hdhd3 Cyp2w1 Guca2a Selenop Folr1 Bex4 Clic6 Gss Ndufa9
Rnf128 Atp11a Ctsb Rnase4 Tcn2 Cdhr5 Eps8l3 Srsf5 Pls1 Vps35 Mfge8 Cd164 Chchd10 Lratd2 Sowahb Tspan13 Fuca1 Aldh18a1 Fuca2 Morf4l2 Vps26a Slc46a3 Gabarap Cox7a2 Atp5pf
Suclg1 Lct Atp6v1b2 Tmem256 Smpdl3a Enpp5 Acsl1 Qdpr Ndufb5 Lamp1 Atp6v1d Lap3 Glrx Slc66a1 Ehd1 Acsl5 S100a1 Plin3 Papss1 Scpep1 Gipc2 Ifi30 Cst6 Rab11fip5 Mep1a
Cox6b1 Sdhb Sat1 Dpp7 Ndufb11 Amn Cxxc5 Hsp90b1 Etfb Ctsz Rps11 Id2 Cox5b Tbca Atp5pd Bach1 Bex3 Renbp Cldn7 Cuta Maob Uap1l1 Naga Ctsl Selenok
Fdps Hebp1 Aprt Pm20d1 SULT1D1P Oat Plbd1 Mien1 Lcp1 Gusb Septin9 Tdrp Cdkn1c Pklr Nrn1 Afp Phpt1 Slc40a1 Clcn5 Atp6v0d1 Pafah2 Tceal8 Chchd2 Ass1 Snx3
Acot1 Nox4 Cps1 Prkg2 Slc39a8 Atp5mc3 Atp6v1a Akt1 Gjb1 Ap1m2 Pipox Cfi Atp5pb Spam1 Chpt1 Tceal9 Abcg2 Galk1 Galk2 Coxfa4 Acaa2 Slc28a2 Ttr Snx2 Lztr1
Fbp2 Hexa Slc3a1 Mamdc4 Gga2 Plagl2 Ndufa1 Nr1h4 Ndufs3 Psma2 Slc37a4 Npl Apcs Eppk1 Agmat Myo15b Atp6v0c Il10rb Fth1 Mfsd12 Ctsa Ace2 Lamp2 Shisa5 Gpc3
Hao2 Mospd1 Vkorc1 Cdhr2 Rpl13a Atp5f1a Gucy2c Phgdh Slc7a9 Lgmn Mreg Cox4i1 Slc44a4 Txndc17 Dnajb9 Mdh1 Plin2 Uqcrb Cstb Glmp Dgat2 Arpc5 Casp1 Lamtor3 Cox5a
Hspa5 Smcp Ndufc2 Slc34a3 Pnpo Stx7 Uqcr11 Atp6v1g1 Pdia3 Nipsnap1 Ndufv3 Cldn2 Snx1 Slc38a6 Atp6v1c1 Uqcr10 Neu1 Ctsh Stt3b Uqcrfs1 Canx Rab11a Calml4 Lamtor1 Acat1
Acat2 Selenow Hmgcs2 Slc17a5 Sdcbp Nipsnap3b Snx8 Grn Krt18 Ifit1 Sdhd Cdk8 Cycs Laptm4b Ctsd Pgk1 Rbbp7 Atp5po Alad Slc2a2 Asl Cldn8 Tfec H19 Dpyd

Set: PLAGL2 DEFICIENCY MOUSE GSE9123 CREEDSID GENE 166
Study: GSE9123
